GSE209698 3 V 1 CALCITRIOL HUMAN
Homo sapiens, Enrichr library RummaGEO DrugPerturbations 2025

Study: GSE209698
Set type: genes differentially expressed after treatment with a drug or compound
Resource: https://rummageo.com/

Up-regulated or higher (11):
ARL4D, CHAMP1, CP, EFL1, G0S2, GARIN2, HPGD, KLHDC8B, ORM1, PI3, SLC22A23

Down-regulated or lower (5):
- FLVCR2 (FLVCR choline and putative heme transporter 2)
- HAMP (hepcidin antimicrobial peptide)
- KEL (Kell metallo-endopeptidase (Kell blood group))
- PIEZO1 (piezo type mechanosensitive ion channel component 1 (Er blood group))
- WNT5B (Wnt family member 5B)
